# ABCB8

Organism: Homo sapiens
Source: CM4AI KOLF21J CRISPRi Gene Perturbation Atlas, Harmonizome

Up-regulated genes (244):
GATA5, BTNL8, MAGIX, KLB, TRPM8, TMEM87A, TMEM86A, OR2AG2, RBPJL, MZT2B, HSD17B13, ABCC11, ZG16B, TAS1R2, SLC26A4, CASQ2, DLEU7, DLX5, APOL3, LAMB4, CDH6, GAL3ST2, ATP8B3, EPX, ADH6,
CXCR2, MS4A13, NUP62, ZC3H11C, SMIM45, GALNT5, SIAH3, PFDN2, CHPF2, PLGLB1, CROCC2, OR7D2, OR2D3, GALNTL6, NCR1, FNDC7, SMIM35, SSX3, ACVR1B, FN3KRP, TMEM42, LAMB3, RNASEL, ASB10, LMX1A,
CCDC178, NDRG3, ARMH2, FXYD3, MUSK, CHRNA10, DRD2, RNASE11, OR2J3, TEX101, HCST, APOBEC1, TNFSF12, MTREX, ZNF471, TBXA2R, EPPIN, DOCK3, CELF3, TBPL2, PDIA2, BCL2L13, VCX3B, SOSTDC1, DXO,
SNAI2, TEX46, TAS2R31, PCDHGA8, EXOC1L, KHDC3L, HCN3, UCP3, ANKRD34A, SCEL, IL23R, ITGAX, WFDC10A, CSMD3, GARIN5B, GOLGA6D, GNAT1, PPP1R2B, RHEX, PROX2, OR9Q1, MBOAT4, HNF1A, SHLD3, IL1A,
CHRFAM7A, KCNG2, FAM81B, LPAR5, ANGPTL8, CD8B, PLAAT2, STMN4, NAT2, TMIGD1, RAD51AP2, MEMO1, GAD1, MT1X, GPR35, MS4A4A, GABRR3, EXOSC9, AZIN2, OVOL3, CGB7, SLC35A4, LSMEM1, GSPT1, FAM240C,
DZIP3, GPRC5A, APOBEC4, PTGER4, TCF23, JAK1, SMPD1, TSR3, CD163L1, ANO3, AQP1, FRMPD1, H2BW1, CST7, TSPO2, GARIN4, RSPH10B, ACTR3B, CDH15, PTK6, MMP21, GAPDHS, ZAN, CABLES2, MORC1,
HES7, KCTD4, NDUFS2, P2RY4, DMP1, CXCR4, CHADL, DNAI7, ACSBG1, CLDN22, HHAT, SPATA31H1, H1-6, C1orf105, RHCE, TM4SF5, ZNF575, SLITRK1, RLN1, PMP2, CRHBP, ADRA1B, CXCR6, SLC2A5, WNT10B,
MYOM3, CNTN3, UMODL1, SPINK4, MGAT4D, CDKN2B, CHMP2A, CEP295, GNRH1, MYEOV, GPR149, GFRA3, NPC1L1, ZAR1, GNAT3, OR1L8, RERGL, AZGP1, RABAC1, BIN3, UROC1, ZNF888, OR2A42, PARP3, C18orf63,
MYPN, SETDB1, SCN2B, BTNL2, KCNMB2, DES, OTP, NIM1K, MSANTD1, TEX36, LRRN4CL, GALNT6, ZNF112, KLF2, CEL, TOMM7, ANKRD53, RETNLB, PTGER3, SCARA5, FCN3, SIM2, SYCP1, LRP2, MZB1,
AKAIN1, SLC22A10, GPD1, SERTAD4, TMEM11, SLC27A2, DAO, CELA2A, THAP6, PDE10A, SAMD11, PKP1, PIK3R1, RGS8, SLC44A4, ACTG2, KCNH4, FAM228A, FOLR1
